MLN-4924
Homo sapiens, Harmonizome dataset LINCS L1000 CMAP Chemical Perturbation Consensus Signatures

Set type: small molecule perturbation
Association: gene-small molecule associations by differential expression of gene following small molecule perturbation
Measurement: gene expression by L1000 assay

Increased expression (1):
TXNRD1
